Organism: Homo sapiens
Source: Enrichr library LINCS L1000 Chem Pert
Set type: genes differentially expressed after treatment with a drug or compound
Resource: https://clue.io/

Up-regulated or higher (117):
ACSL3, ADCY9, ADGRG6, AFF1, AGR2, AQP1, ASPM, ASS1, AURKA, AUTS2, BAG3, BAZ2B, BBX, BRD8, BUB1, CA12, CCNG2, CDK1, CDK19, CEBPD, CENPE, CHRDL1, CKAP2, CKS2, COBL,
COL21A1, CRABP1, CRYAB, CRYZ, CSGALNACT1, CTBP2, CXCL13, CXCL5, DAPK1, DEFB1, DENND1B, DIAPH2, DLGAP5, DNAJB1, DNAJB6, DSG2, FCGR3B, FNBP1, FXR1, GAS1, GATA3, GNAL, GOLM1, GPM6B, GZMB,
HACD3, HECA, HMGCR, HSPA1A, HSPA6, HSPA8, HSPB8, HSPD1, HSPE1, HSPH1, JMJD6, KDELR1, KDELR2, KDM5B, KIF20A, KLK11, KRT19, LPCAT1, MAOA, MAOB, MAP1A, MKI67, MMP12, MOB1A, MXRA7,
NCOA1, NDC80, NDRG1, NEBL, NEDD4L, NME4, NOTCH1, NUSAP1, P4HA2, PAK4, PBK, PCBD1, PDZK1IP1, PIAS1, PIK3R3, PRC1, QKI, QPRT, RACGAP1, RAPGEF2, RCN1, RGS2, RXRA, SCUBE2, SELE,
SELENBP1, SELENOP, SELENOW, SIK1, SLC5A3, SLC6A14, SPR, STK26, TOP2A, TRPS1, TSPAN13, TUSC3, UGCG, WFS1, YKT6, YPEL5, ZNF292

Down-regulated or lower (145):
ALDH1A1, ALDH1A3, AMDHD2, AMIGO2, AREG, ARPC1B, ASPH, ATF3, ATP1B1, AXL, BGN, CA2, CALML5, CCDC85B, CCN1, CCN2, CCND1, CCNE2, CD36, CD44, CD55, CDC45, CLGN, COL10A1, COMP,
CXCL12, CXCL14, CYTH1, DACT1, DDX21, DHRS2, DKK3, DLC1, DLX2, DUSP2, DUSP6, DUSP7, EDN1, EMG1, EMP1, EPHA2, EPS8, ETS2, ETV1, F2RL1, FABP5, FAM216A, FAR2, FBN1, FHL2,
FOSL1, FST, FZD7, GALE, GART, GDF15, GEM, GLRX2, GNAS, GREM1, GRIA2, HBEGF, HDAC9, HES1, ID1, IER2, IER3, IFI27, INHBA, JUN, KLF6, LGALS3BP, LGR5, LIG1, LRRC17,
LY86, MAFF, MFAP2, MICAL2, MMP11, MRPL15, MRTO4, MSLN, MTHFD1, MYC, MYO10, NID1, NREP, OLFM4, PAK1IP1, PCK2, PDGFA, PHLDA1, PHLDA2, PLAT, PLAU, PLAUR, PLEKHJ1, PLSCR1, PMAIP1,
PNP, POLR1G, PPIF, PRSS2, PRSS3, PTX3, RAB31, REG1A, REG1B, REG3A, RFC2, RFTN1, RGS4, RRS1, SCG5, SERPINB2, SERPINE1, SERPINE2, SGK1, SLC20A1, SLC25A13, SLC7A11, SLCO1B3, SNAI2, SOAT1,
SOBP, SOX9, SPRY2, SPRY4, SRM, STK38L, STX1A, SYNJ2, TFPI2, TGFB1, THBD, THBS1, TIMP3, TIPARP, TLR4, TM4SF1, TNFRSF12A, TRMT1, UPP1, VEGFC

Gene set: LJP006 HS578T 24H-geldanamycin-1.11
